Gene set: CPC006 SW948 6H-BRD-K12184916-0.63
Species: Homo sapiens
Database: Enrichr library LINCS L1000 Chem Pert
Set type: genes differentially expressed after treatment with a drug or compound
Resource: https://clue.io/

Up-regulated or higher (26):
ACTL7A, ADCY3, AGK, AICDA, ASMT, ATF2, ATN1, BABAM2, CCKBR, CHIC2, CLEC4A, CXCR1, DPT, EBP, EI24, EIF2B3, GNAI2, GREM1, IL13RA1, KIF22, MYC, OR1D2, SEC63, TWF2, USP6NL,
WIPI1

Down-regulated or lower (80):
- CRYZL1 (crystallin zeta like 1)
- APOE (apolipoprotein E)
- FGA (fibrinogen alpha chain)
- EHBP1 (EH domain binding protein 1)
- RFX1 (regulatory factor X1)
- CCND3 (cyclin D3)
- RPL31 (ribosomal protein L31)
- SLC22A1 (solute carrier family 22 member 1)
- DNPH1 (2'-deoxynucleoside 5'-phosphate N-hydrolase 1)
- POLR2J (RNA polymerase II subunit J)
- PLOD2 (procollagen-lysine,2-oxoglutarate 5-dioxygenase 2)
- DSG2 (desmoglein 2)
- EED (embryonic ectoderm development)
- SRC (SRC proto-oncogene, non-receptor tyrosine kinase)
- BMP1 (bone morphogenetic protein 1)
- ERC2 (ELKS/RAB6-interacting/CAST family member 2)
- BATF (basic leucine zipper ATF-like transcription factor)
- SERPINB3 (serpin family B member 3)
- LAMA1 (laminin subunit alpha 1)
- RFPL2 (ret finger protein like 2)
- RGS5 (regulator of G protein signaling 5)
- PLP1 (proteolipid protein 1)
- FTCD (formimidoyltransferase cyclodeaminase)
- DNAH9 (dynein axonemal heavy chain 9)
- SLC29A1 (solute carrier family 29 member 1 (Augustine blood group))
- POLR3F (RNA polymerase III subunit F)
- CASKIN2 (CASK interacting protein 2)
- ELAVL4 (ELAV like RNA binding protein 4)
- CD320 (CD320 molecule)
- IGFBP1 (insulin like growth factor binding protein 1)
- SPN (sialophorin)
- C14orf93 (chromosome 14 open reading frame 93)
- CCL18 (C-C motif chemokine ligand 18)
- SIKE1 (suppressor of IKBKE 1)
- SLC38A6 (solute carrier family 38 member 6)
- PLSCR2 (phospholipid scramblase 2)
- C5 (complement C5)
- ATP2B2 (ATPase plasma membrane Ca2+ transporting 2)
- SPINK2 (serine peptidase inhibitor Kazal type 2)
- EML3 (EMAP like 3)
- ASF1A (anti-silencing function 1A histone chaperone)
- CBFA2T2 (CBFA2/RUNX1 partner transcriptional co-repressor 2)
- EPN2 (epsin 2)
- ETF1 (eukaryotic translation termination factor 1)
- DPY19L2P2 (DPY19L2 pseudogene 2)
- SLC30A10 (solute carrier family 30 member 10)
- PLXNB1 (plexin B1)
- PLEKHM1 (pleckstrin homology and RUN domain containing M1)
- HSPH1 (heat shock protein family H (Hsp110) member 1)
- RPL18 (ribosomal protein L18)
- NQO2 (N-ribosyldihydronicotinamide:quinone dehydrogenase 2)
- SRGN (serglycin)
- SLC38A7 (solute carrier family 38 member 7)
- ERBB3 (erb-b2 receptor tyrosine kinase 3)
- EDA2R (ectodysplasin A2 receptor)
- ABHD2 (abhydrolase domain containing 2, acylglycerol lipase)
- PLXDC1 (plexin domain containing 1)
- DDX19A (DEAD-box helicase 19A)
- PKLR (pyruvate kinase L/R)
- SRPK3 (SRSF protein kinase 3)
- BAHCC1 (BAH domain and coiled-coil containing 1)
- RNASEH2A (ribonuclease H2 subunit A)
- SQLE (squalene epoxidase)
- RIMS2 (regulating synaptic membrane exocytosis 2)
- SLC3A2 (solute carrier family 3 member 2)
- PLXNA1 (plexin A1)
- SNAPC3 (small nuclear RNA activating complex polypeptide 3)
- MNAT1 (MNAT1 component of CDK activating kinase)
- AHNAK (AHNAK nucleoprotein)
- MELK (maternal embryonic leucine zipper kinase)
- ANXA11 (annexin A11)
- PLS3 (plastin 3)
- SOD2 (superoxide dismutase 2)
- KNOP1 (lysine rich nucleolar protein 1)
- SSTR3 (somatostatin receptor 3)
- NOP14-AS1 (NOP14 antisense RNA 1)
- FRS3 (fibroblast growth factor receptor substrate 3)
- IGFBP2 (insulin like growth factor binding protein 2)
- PODXL (podocalyxin like)
- SPPL2B (signal peptide peptidase like 2B)
